Expression In Cerebellum Of 11 Wk SCA1 Spinocerebellar Ataxia 1 Mice GSE2867
Homo sapiens, Enrichr library HDSigDB Human 2021

Study: GSE2867
Set type: gene signatures collected for Huntington's disease research
Resource: https://www.hdinhd.org/

Genes (338):
ACAA1, ACOT6, ACRBP, ACSL4, ACTB, ADAM23, ADCY8, ADGRE1, AGO2, AIF1L, ALDH2, AMPD2, ANKRD49, AP1G1, ARHGAP5, ARID4B, ARL14EP, ARMCX2, ASPM, ATL2, ATN1, ATP11C, ATP2B2, ATP8A1, ATRX,
ATXN10, AXL, BCAR1, BIRC8, BPGM, BRD4, C3AR1, CAB39L, CABP7, CAMK1D, CAMK4, CAP2, CASR, CBARP, CCK, CCN4, CCND2, CCRL2, CD151, CD209, CD24, CDYL, CELF2, CES4A, CIDEA,
CITED4, CLASP2, CLEC7A, CLSTN2, CMTR2, CNTF, COG1, COL18A1, CORO1C, CPA3, CPD, CREB1, CREG1, CRHR1, CRIM1, CUL7, CYP2D6, CYP2D7, CYP4A11, CYP4A22, DCAF1, DDX6, DGKZ, DHCR24, DOC2B,
DUSP1, E2F8, ECE1, EDNRB, EIF3A, ELAVL1, ELAVL2, ENPEP, EOMES, ERAS, EXTL3, F2R, FAM107B, FAM117A, FAR1, FEM1B, FERMT3, FGF1, FHIP1B, FIGNL1, FKBP11, FMR1, FUT9, GABRB2, GABRB3,
GALNT7, GCNT2, GDF10, GIGYF2, GMFB, GNAI3, GNAS, GP1BB, GPRC5B, GRIA1, GRIA3, GRIA4, GRK5, H2AC18, H2AC19, H2AC20, H3C13, H3C14, H3C15, H3C2, HBA1, HBA2, HCN1, HDLBP, HIPK3,
HLF, HNRNPDL, HNRNPR, HSD17B11, HSD3B1, HSD3B2, HSD3B7, HSP90B1, HSP90B2P, HSPA4L, HSPA5, ID4, IFNA1, IFNA10, IFNA13, IFNA14, IFNA16, IFNA17, IFNA2, IFNA21, IFNA4, IFNA5, IFNA6, IFNA7, IFNA8,
IFT122, IGFBP5, IGHG1, IGHG2, IGHG3, IGHG4, IGHM, IGHV1-18, IGHV1-2, IGHV1-24, IGHV1-3, IGHV1-38-4, IGHV1-45, IGHV1-46, IGHV1-58, IGHV1-69, IGHV1-69-2, IGHV1-69D, IGHV1-8, IGHV1OR15-1, IGHV1OR15-9, IGHV1OR21-1, IL31RA, IPO5, ITGB1,
ITGB5, ITPKA, KALRN, KCNAB3, KCNB1, KCND2, KCNIP1, KCNIP4, KCNMA1, KCTD1, KCTD12, KDM5C, KDM5D, KIF1C, KIF5B, KITLG, KLF7, KRTAP5-10, KRTAP5-2, KRTAP5-7, LINC02210-CRHR1, LMCD1, LPGAT1, MAL, MALAT1,
MAP2, MAPK8, MARCKS, MARCKSL1, MARK2, MARK4, MAX, MEG8, MIB1, MIDN, MNDA, MPEG1, MTMR2, MTSS1, MYBPC3, NAA15, NAB2, NDN, NDST3, NEK4, NFIA, NFYA, NKX2-3, NLK, NNAT,
NNT, NR2C2, OOSP1, PALM2AKAP2, PCDHB1, PCMTD1, PHF10, PLCB1, PLCB4, PLVAP, POLR2A, PPARGC1A, PPP1R16B, PREPL, PRKG1, PTAFR, PTPN11, PTPN4, PTPRR, PUM1, PVT1, PXN, PYHIN1, QKI, RB1,
RBMX, RCC2, RELL1, RGS16, RGS5, RMDN3, RORA, RORC, RPIA, RPRD1A, SBK1, SCAF11, SCPEP1, SEC16B, SEMA7A, SERPINA1, SERPINA6, SF3A2, SLAMF6, SLC12A2, SLC15A2, SLC20A1, SLC25A30, SLC2A2, SLC4A4,
SLC5A7, SLC7A4, SLC8A1, SLCO1A2, SLF1, SMARCA4, SNCB, SPAG5, SPOCK1, SREK1, SRF, SRGAP2, SRRM2, SSR1, STAM2, STEEP1, STK17B, STOM, STX4, SYNE2, SYNPR, SYP, SYT1, TAOK1, TBL1X,
TBL1Y, TCL1B, TENM1, TFPT, TH, THY1, TMEM47, TMEM59, TOP2B, TPBG, TPM3, TPR, TPT1, TPT1P8, TRIM2, TRIM27, TRPC3, TSPO, TTC39B, TUBA8, TUBB2A, TUBB4B, UROC1, WASHC2A, WASHC2C,
WDFY3, WDR12, WNK1, WNT9A, WWP1, XIAP, XIST, XPR1, ZDHHC14, ZEB1, ZFP36L1, ZFP91, ZMYND8
